# GSE176118 2 V 1 METFORMIN MOUSE

Organism: Mus musculus
Source: Enrichr library RummaGEO DrugPerturbations 2025
Set type: genes differentially expressed after treatment with a drug or compound
Resource: https://rummageo.com/

Up-regulated or higher (35):
Aco2, Agt, Angptl2, Bcat2, Bdh1, Bhlha15, Capg, Cox6a1, Endog, Fth1, FTL, Fxyd6, Galk2, Glrb, Gpx4, Inpp5k, Ldhb, Map2k6, Oxct1, Pcolce2, Prodh, Prss53, Ptgr1, Renbp, Rhoj,
Rnase1, Rpgrip1, Rpl4, Rpl7a, Rps5, Rps6, Rpsa, Rragd, Trpt1, Tspan8

Down-regulated or lower (32):
Actg1, Aldh1l2, Btn1a1, Ca6, Ccng1, Cdhr1, Cdkn1a, Clca2, Fhip1b, Fn1, Fndc1, Fos, Gdf15, Ier3, Il1a, Il1b, Inka2, Lcn2, Lpo, Mfge8, Miox, Mthfd2, MUC7, Nupr1, Sack1g,
Slc2a9, Xdh, Srsf2, Tgfbr2, Tmem229b, Tmprss4, Wnk2

Study: GSE176118
